GSE166783_8_v_2_tp53_human
Homo sapiens, Harmonizome dataset RummaGEO Gene Perturbation Signatures

wt ncs material input neocarzinostatin (4 h) wild type hct116 vs tp53 ko ncs rpf material ribosome protected fragments neocarzinostatin (4 h) / hct116 (RummaGEO, )

Study: GSE166783
Link: https://rummageo.com/term-search?q=GSE166783
Set type: gene perturbation
Association: gene-gene perturbation associations by differential expression of genes across RNA-seq samples from NCBI GEO
Measurement: gene expression by RNA-seq

Increased expression (1309):
HPRT1, GNPDA1, DSTN, RGS10, FUS, TBP, CALM1, SAFB, UBXN1, ERH, PINX1, POLR1A, CETN2, ZNRD2, PCNA, ERP44, CDC123, CCN2, DRG2, S100A11, GTF2A2, NAA15, TACC3, MAT2A, SPC25,
RPLP2, ADIRF, SSB, ZNF83, ATP5ME, RPA3, CDK11B, SAP30BP, RPS26, EPRS1, MRPL52, SNRNP200, IL18, H2BC26, H2BC14, CHURC1-FNTB, MGMT, PDIA3, NDUFA3, THRAP3, NSA2, ATP5MC2, EIF2B4, RBM42, TPTEP2-CSNK1E,
TRA2A, CLTC, C20orf96, PRORP, MSX2, GABARAPL2, LHPP, PBDC1, S100A13, SEM1, ATP1A3, CCT2, REXO2, EXOSC5, BCL2L12, SDSL, SDR39U1, LDHD, CRNKL1, H3C7, NUFIP1, HNRNPH1, UBL5, FKBP4, LTA4H,
MICOS10, PSMA5, CCNB2, PSPC1, DDX19B, TRAPPC4, BEX2, RBM22, H2BC15, PSMC6, XPA, DCTN3, CS, HNRNPUL2, NOL11, JUP, HSP90AB1, MAGED2, NOP10, APOBEC3D, ARPC4-TTLL3, EIF2S1, LOC101928965, VAMP8, EEF1A2,
CSTPP1, PRIM1, RSL24D1, PPP3CA, PPP1R7, FRA10AC1, HNRNPA3, GMDS, APOBEC3B, VTA1, PHPT1, PLAA, RIOK2, RSU1, NDUFA12, MRPS9, TUBA1A, RPS4X, RSRC2, RAD23B, AATF, CDCA3, LSM7, U2AF2, PRPF3,
MRPS35, RBM3, DCTN2, MCM7, SYF2, SERPINB1, DDB1, TECR, RBM28, MAGEA2, OAT, CHERP, RPL39, LEO1, ATP5F1A, H1-0, SH2D4A, TRIP4, LRRC42, DNAJB11, RPL3, SRSF4, TIMP1, HSPBP1, PUF60,
LSM3, CDCA7, METTL5, SLC25A5, SSBP1, POLR2L, ACTN4, HSD17B4, CNN2, EPHX1, DPH5, POLR1D, LARS1, ANXA7, BLVRA, ERVK3-1, MRPS2, NUBP2, MRPS18A, YARS1, DHX9, DHPS, MRPS18C, PRKCA, FSCN1,
H2AC21, CCNE2, ATG4B, MRPL53, C14orf39, SLC25A3, ECI1, NIFK, AP2B1, AP2S1, TRAP1, KRTCAP2, DNER, SAAL1, NONO, HNRNPM, PPA1, TUBA1B, RABL2A, HSPB1, MRPL33, ARL10, LUC7L, PDLIM1, S100A2,
PACSIN2, TRPC4AP, DYNLRB1, PRPF38B, NAF1, PMVK, NDUFB8, H2AC4, TKT, NPM1, PRMT1, MANBAL, ANP32E, SOAT1, S100A6, SMARCA1, C19orf53, MRPS18B, SRP54, UTP18, MRPS6, WDR3, KRT85, RBP7, EIF6,
CDK2AP2, PDLIM7, CFDP1, PPME1, DNTTIP1, DARS1, PPID, SRRM1, UXT, PYGL, COPS9, POLR1H, ELAVL1, ATP5MJ, CLIC1, UBE2T, DNAJA1, GDI1, BEX3, TUBB, RPS21, ACOT9, DDX39B, RRAGA, SPAG7,
CALB2, BYSL, TK1, OST4, TXNL1, IFT43, RPS25, MRPL15, BUD23, CDK5RAP3, NFYC, MAPRE3, FXYD5, COPS6, SRSF5, CAPZB, CSNK1D, ENO1, HMCES, DYNLT1, TNIK, PRDX2, NELFE, DNAJC7, MRPL1,
SUPT6H, CALM2, ANP32B, POLR2K, UBE2C, MRPL58, POLR2I, FAM162A, ATAT1, TMEM50A, NSRP1, FXR1, AKR1B1, KHDRBS1, PSMC1, SF3B4, CDK11A, UTP3, CHAMP1, TUBB3, PCDHB16, TXNDC9, RBP1, CD163L1, HNRNPA1,
NMU, VSNL1, PFKP, RRM2, TMEM14C, PARP2, RPL17-C18orf32, PTRH2, ATP5PF, PLK1, PFDN5, MCM5, PSMD6, RPL27A, GSTP1, TRMT112, RPL26L1, FAU, THYN1, H2BC5, RPS7, INO80B, PRDX1, PBK, PPIAL4E,
MYL12B, ATG10, CHORDC1, TIMM23, THOC7, RUMY2, COQ3, UBC, COX6B1, CAP1, PSMB2, COPS4, SRFBP1, BLMH, SMTN, NDUFB6, MRPS24, NTMT1, S100A9, CIB1, RAB7A, NOL7, YWHAE, DPM1, SCAF4,
HSD17B10, MTERF3, COX8A, RAB11A, MTLN, RAB13, SF3B5, NOB1, TOMM7, ZYX, NEDD8-MDP1, VDAC1, SNRNP40, PARP1, APP, ANP32D, CCT4, HADHB, FARSB, EIF3I, SHMT2, TIAL1, ITPA, PSMC2, HSPE1,
DDX39A, EIF2S3B, GTF2F2, ABCF3, ACYP1, ATP5MC1, PSAT1, RACK1, PHB2, LENG8, PLGRKT, DUT, H2BC17, IGFBP6, MCM4, TNS4, EMC4, NARS1, BUD31, TXN2, UROD, LENG1, POLA2, TARDBP, CFAP298-TCP10L,
ATP5MF, HNRNPK, EWSR1, EMC2, KIFBP, ALKBH2, CMC2, HNRNPU, SOX9, SLBP, MYL12A, EIF3CL, ATN1, NOSIP, YWHAZ, HMGB2, PPIAL4H, MAGOHB, UBA1, SAFB2, MNAT1, ATP5MF-PTCD1, ANXA6, ACIN1, TATDN1,
CETN3, DERPC, PSMA6, NFKB2, EIF1, MAGEB2, PARK7, CUTA, AIMP2, CD9, BABAM2, TTI2, SLX9, GSTT2B, DPM3, GSTO2, KIF2C, MAP1LC3B2, CAVIN3, MFAP1, VPS72, ELOC, HMGB1, PTMA, NUDT5,
ZRANB2, MTREX, UPF3B, UBB, RTL8C, NIPSNAP3A, GNL2, HNRNPC, POLR2G, TPX2, ANAPC15, NDUFC1, SNRPC, CCNK, MAP4, RPS15, RPS9, CCT5, SYPL1, PSMD1, CTNNA1, HMBS, HSPA1A, DNAJA2, CALR,
PSMD4, EIF1B, C19orf33, ATF6B, H2BC21, MIX23, MRPL38, PHLDA2, DEGS1, CTSB, GNAS, HNRNPDL, TSLIG3A, MIA, NUP37, SEC61G, CKLF-CMTM1, TMED9, COPS5, POLR2H, TIMM8A, XRCC6, PGK1, SERPINE2, GPS1,
FARSA, RPL31, MRPS21, RABAC1, PDCL3, S100A10, RRM1, LACTB2, SNRPB, USP4, SKP1, PSMD13, RPL11, NDUFB3, ASDURF, IFITM3, NDUFB9, DDX46, UNC45A, MT1G, PPIE, QRICH1, LSM6, RTCB, HNRNPA2B1,
H4C15, HRNR, EXOSC7, TWF2, DCTN6, TRAPPC1, RSL1D1, NAA20, DNAJB6, PSMB5, NAPSA, NDUFAF2, SDHC, NOMO2, PSMD10, LAP3, PYGB, ORC5, MCM6, RPS17, ILKAP, RPS29, RPL34, YTHDC1, PFN1,
RPS10, PSMA4, CSTF3, BAG3, SMN1, EIF4A3, APEX1, SRSF11, NUB1, GMNN, UTP6, PHGDH, PNN, MYOF, RUVBL2, MT1X, MRPL51, CDC6, ZC3H18, SAMM50, PLRG1, RPL36AL, U2AF1, RPS11, PDRG1,
ATP6V1E1, TSG101, ANXA5, RRAS, NDUFS6, RPF2, PSMB3, CKB, RTL8A, H2AC6, SKIC8, EPCAM, PITRM1, PSME3, NUDT1, HAUS1, PSMB1, HNRNPAB, LDHA, ATP5PD, DDX24, HNRNPH2, TOP1, MED27, PTBP1,
KRTCAP3, VPS52, EDF1, TAF1A, H2BC12, PSMB6, RPS5, PTMS, NR4A2, BTN3A3, UTP4, TAF15, YTHDF2, ROMO1, TYMS, RELA, DBI, GLYR1, UQCRC2, UNC13D, PPP3R1, ATIC, NRBP1, EXOSC9, MYL6,
PFDN2, DDX1, SYNJ2BP-COX16, SMDT1, HEBP1, GLRX3, HMGA1, MED6, NAP1L1, AIFM2, PSME2, COPB2, ANXA2, MAPRE1, MDH2, KRT81, SLC3A2, ILF2, FUBP1, NRDC, MRPS17, BANF1, RAB8A, ENO2, AURKAIP1,
COXFA4, POLR1E, CENPW, TTC1, CSNK2B, CCT3, ANAPC10, NCAPH, GDI2, NHP2, ANKHD1-EIF4EBP3, EED, RFC4, C11orf98, MT1E, GARS1, PCK2, GAPDH, GART, POLR3K, PRDX5, PAPSS1, TALDO1, MGST3, ANP32A,
HIF1A, STXBP6, SNRPF, MYG1, NEDD8, CD44, AARS1, ATP6V0C, NOP14, CMC1, DHRS4, PPIB, MRPL37, MRPL39, H2AZ1, SLC39A4, CINP, SFPQ, ATP5MK, TOMM6, TUBB2A, CACYBP, H2AC11, CORO1B, SUCLG1,
RPL35A, DKK1, ALDH7A1, PRKCD, FGFBP1, ATP5MG, FIP1L1, RBM8A, UQCRB, ATP6AP1, GANAB, UBQLN2, HSPA4, ARHGDIA, GTSF1, SEC23B, CDK1, TRMT1L, ZHX1-C8orf76, RUVBL1, CRYZL1, TPM3, NDUFS2, ATP6V1F, STAM,
AK1, CCDC124, UQCRH, NME1-NME2, CNDP2, TPI1, KCNN4, ADH5, ETFB, STEAP1, CHMP5, RPS3, SARS1, FRG1, DYNC1LI1, CHCHD2, MRPL40, FXYD1, SORD, TIMM10, ATP1A4, NDUFB1, RPS23, ELP5, LDHB,
NDUFS1, NDUFAB1, HINT1, MDH1, CAPNS1, MRPL54, CRYZ, MYL9, PSMA3, RNASE7, IMPDH2, DAD1, ANXA3, UNC50, CYP24A1, CCT7, C11orf68, COPG1, LBHD1, CTPS1, PCBP2, NAGK, CLTA, ECH1, PRIM2,
CRABP2, MORF4L1, PFN2, TRA2B, SERPINB6, RTRAF, SQSTM1, LYPD3, MED31, RBM26, CYB5R3, MRPL44, GTPBP4, HSP90AA1, SMARCB1, NDUFB4, KPNB1, H2BC11, SF3B1, HM13, MMADHC, GADD45B, WBP2, PSMD12, AIMP1,
RPL22L1, PSMD11, RPL19, KRT8, C8orf44-SGK3, UBA52, NQO1, SAP18, TFG, UQCRHL, EMC6, SNRPE, COMMD3, ASNS, NASP, LGALS3, MVP, SMC3, CKS2, HIBCH, GSK3A, CBX3, CFAP298, EBNA1BP2, GABARAP,
NAA38, ZMAT2, EEF1D, AKAP12, RBM25, TPM2, POTEF, VRK2, CD68, FCF1, NOCT, TLCD4-RWDD3, RRS1, TMEM256, P4HB, MDC1, VDAC2, HADH, DDX42, PUM3, JMJD6, MPHOSPH6, TUBA4A, WARS1, UBAP2L,
ANAPC11, WDR75, IL6ST-DT, PSMB7, COX7A2, NRGN, KRT86, MRPS31, GNG5, PIR, TM4SF18, NOP58, PFDN6, EIF3H, TMSB4X, PRKCSH, FAM50A, NDUFA13, PPIA, DHFR, SH3KBP1, MRPL20, SF1, RPL30, AIFM1,
TBCA, CDC26, GMPS, FBL, HAUS8, ZC3H13, EMP3, DTNBP1, UFC1, MT2A, RPL21, NAA10, NME1, EIF4A1, RPAP3, DUSP6, MCM3, VPS28, CTNNBL1, MED17, RPL27, SRP14, SNW1, LAS1L, CAMK2D,
RPL26, RAB43, LTV1, ITGB3BP, RPL36A-HNRNPH2, ALYREF, ATXN2L, PPP2R1A, AKIP1, NCAPD2, PDAP1, SH3BGRL3, GFUS, NDUFB10, UBE2I, SF3A2, H3-7, RPL28, KRT19, SMIM26, BCAS2, FMC1-LUC7L2, CDC20, IP6K2, KRT18,
COMMD4, ADRM1, CCNH, SNX1, EPB41L2, MANF, CCDC12, UQCC5, KRI1, BCCIP, TP53RK, STMN1, GSTO1, AURKB, SF3A3, MRPL36, TMEM70, CDC37, NOP2, MTHFD1L, SRRM2, CNN3, CSTF2, HDAC1, PAF1,
RPS13, CARS1, ENY2, ALAS1, MAGED1, PDIA4, GTF2H2C, SGK1, USP14, HMGN3, LOC112694756, MYADM, RUMY3, OXA1L, RPL8, COX17, MGST1, PTGR1, AKIRIN2, POLR2F, RNF181, PET100, SF3B6, MRPL24, F8A2,
PHF5A, PLP2, MPHOSPH10, SF3A1, DYNC1I2, PSMC3, SERF2, RPS19, CCDC86, IST1, RALY, ABRACL, TSLIG3B, TUBB4A, RBMXL1, KRT10, PTOV1, RPS16, MED10, SNRPB2, VGF, AHSA1, CKMT1B, DDX5, TFAP2A,
TRAPPC2L, NDUFA1, LAPTM4A, HSP90B1, PSME1, CMSS1, GNB2, PCBP1, HNRNPL, RBIS, RANBP1, H1-2, POLR1B, IFITM2, ZNF706, VDAC3, TUBA1C, H2BC6, HNRNPA1L2, CCT6A, BTG3, TIPIN, HNRNPH3, H2AX, STIP1,
RPP21, PDCD4, RNASEK, ZBED2, ATP5F1B, COPA, PPIAL4A, MRPL12, COX6A1, UBL4A, NOP16, OTUB1, RPL35, PES1, SRP68, MCTS2, MRPL48, ARCN1, HYPK, CCDC59, EXOSC8, PSMD7, ECD, DPY30, AARSD1,
HMGN5, ASH2L, HNRNPD, PRPF6, ARHGAP1, HNRNPR, ACOT7, TUBB4B, FAIM, EIF3K, H2AC20, ATP5F1D, TENM3, ATP5IF1, DDX47, KPNA2, PSMA1, TMEM209, ZMAT5, EIF3M, NDUFC2, UFD1, RBX1, SEC61B, DNAJC5,
PAICS, CTNNB1, FKBP3, RPL38, GPATCH4, H3-3B, EFTUD2, ATP5F1C, OCIAD2, CLU, MRPL4, HAT1, MRPL13, RPP25L, RPL14, LDLR, HSPA1B, PDCD10, NR1D1, COX7C, EIF5B, SRSF7, ZNF593, TTC4, EIF3D,
SYNCRIP, TCEAL9, CPT1A, PPIF, HMOX1, COPG2, LAMTOR5, WDR83OS, SSRP1, CIAPIN1, RPS27, DYNC2LI1, RBM4, GOLT1A, NXF1, ACTR2, SEC13, HSPA9, NDUFAF4, H1-4, HNRNPA0, SNRPA1, EMD, LGALS1, F8A3,
MRPS33, MICOS13, COX7B, UBE2V1, SNRPA, PTTG1, SRRT, C1QBP, PA2G4, FTSJ3, TIMM17B, SLC4A1AP, CNOT3, COX5B, USP11, PSMB4, RAD51C, ARL2, NSFL1C, MYH9, PSMD2, SF3B2, MDK, SMNDC1, CSNK2A3,
DDX10, CKS1B, EPS15L1, DDX56, XAB2, NDUFB11, NCAPG, DHX15, RPL29, HSPE1-MOB4, MRPS23, COX4I1, DYNLL1, VPS26A, RPS24, MRPL41, STXBP2, CMBL, BRIX1, MRPS34, ZNF296, REEP4, ANXA1, DPH6, HSPA8,
MAOB, POLR2A, RAET1L, FABP5, QDPR, GLMN, PPIH, LAMTOR4, ZNF622, KNSTRN, H1-10, PTGES3, NUDT9, H2BC4, NDUFB2, VPS25, NAT10, RAN, TMSB10, BLVRB, EZR, POLR2E, RPS15A, XRCC5, IDH3G,
LUC7L3, HARS1, PRMT5, TAGLN2, NACA, CCT8, NACA2, NUP35, TARS1, PFDN4, CHMP4B, UBE2M, SSR4, ESD, CDC42, UBE2L3, ACTA1, RDM1, CHMP2A, SUPT16H, SARNP, PIN4, VCP, EIF2B2, HSPA5,
ARPC3, SLIRP, POMP, FDPS, TBCB, GEMIN4, CHCHD1, UTP11, NOAZFP, RHOA, NDUFS5, ATP5PB, PDHA1, ZNHIT3, PKM, NDUFA11, PCMT1, FOSL1, MRPL16, H2AC19, JPT1, RBBP4, ATOX1, GTF3C3, KDELR1,
COX5A, RFC3, USP5, VAMP2, PITPNB, CPNE1, CHCHD10, FAHD2B, IFT25, CFAP20, ATP5F1E, EIF3C, DCAF13, PMPCA, PSMA2, DAAM2-AS1, PPDPF, UQCR10, TFB1M, PFDN1, PSMC4, ZNF326, NDUFA8, C11orf58, PSENEN,
HTATSF1, MRPS5, CSTB, NDUFA7, GAR1, RPL5, EHD2, NDUFA6, VPS29, VAT1, HSPD1, NUDC, COX6C, MRPL18, SYN3, NDUFS4, CHAF1B, AHCY, IWS1, MSN, LYAR, H2BC18, RNASEH2A, ATP5PO, CDA,
SNRPD2, ISYNA1, PPY, PSMD14, CCNB1, SOD1, PSMC5, VPS35, LSM2

Decreased expression (1194):
AACS ABCA2 ABCC2 ABHD17A ABI2 ABLIM1 ACE2 ACER2 ACER3 ACP5 ACSL6 ACSM3 ACVR2B ADAM15 ADAM32 ADAMTS6 ADAP1 ADAP2 ADCY9 ADGRA2 ADGRA3 ADGRB2 ADGRF1 ADGRG6 ADGRL1
ADIPOR1 ADO ADRA2C AEN AGAP1 AGAP6 AGBL5 AGGF1 AGO1 AGO2 AGPAT3 AGPAT5 AHNAK AIDA AK4 AKAP19 AKIRIN1 AKT1 AKT2 ALDH1L2 ALDH8A1 ALKBH5 AMFR AMT AMY1C
AMY2B ANKH ANKIB1 ANKRD13C ANKRD29 ANKRD33B ANKRD40 ANKRD9 ANKS6 AOC2 AP1AR APBB2 APH1A ARAF ARAP2 ARFGEF2 ARGFX ARHGAP18 ARHGAP19 ARHGAP21 ARHGAP29 ARHGAP42 ARHGAP45 ARHGAP5 ARHGEF12
ARL5A ARL5B ARL6IP1 ARMC10 ARPC1A ARPC1B ARPIN-AP3S2 ARPP19 ARRDC4 ASAH2B ASB1 ASPH ATG12 ATG16L2 ATM ATMIN ATP11B ATP13A3 ATP6V1C2 ATP8B2 ATP9A ATXN1 ATXN1L ATXN7L3 AVL9
B3GALNT2 B3GALT6 B3GNT5 B4GALT2 B4GALT7 BACH2 BBC3 BCL11B BCL2L2 BCR BDNF BDP1 BEND6 BEST1 BICD2 BIRC3 BLOC1S2 BLOC1S6 BLTP1 BLTP2 BMAL2 BMP6 BMP8B BMPR1A BMPR2
BOK BPNT2 BRAT1 BRD10 BRI3BP BRICD5 BRIP1 BRWD1 BSCL2 BTBD2 BTBD6 BTBD7 BTG2 C12orf75 C18orf32 C19orf12 C1orf115 C1orf56 C1QTNF3 C2CD2 C3orf62 C5AR2 C5orf24 C6orf120 C6orf62
CA5B CACNA1H CACUL1 CAMSAP1 CARD14 CASD1 CASKIN1 CASP10 CASP4 CASTOR2 CATSPERH CAV2 CCDC3 CCDC62 CCDC68 CCDC69 CCDC71L CCDC85C CCDC88A CCL28 CCNG1 CCNJ CCNL1 CCNY CCZ1B
CD24 CD6 CDC42BPB CDC5L CDIP1 CDK16 CDK2AP1 CDPF1 CELSR1 CELSR3 CENATAC CEP290 CEP350 CERK CERS6 CES2 CFAP157 CFAP44 CHEK2 CHML CHRM3 CHRNG CHST3 CHSY1 CIITA
CILK1 CIMIP2A CLDN16 CLIP1 CLOCK CLPTM1L CLVS1 CMTM3 CMTM4 CMTM6 CNNM1 CNOT6 CNOT7 CNTD1 CNTF CNTN3 CNTNAP3 CNTRL COL1A2 COLQ CORIN CPM CREBL2 CREBZF CRK
CSGALNACT2 CSNK1G2 CSP2 CTAGE8 CTC1 CTSH CYB561 CYBRD1 CYP3A5 CYP4F11 DACT3 DBNDD1 DCAF8 DCBLD2 DCLK1 DCP2 DCTN5 DCUN1D3 DDI2 DDIT4L DEGS2 DENND11 DENND1C DENND2C DENND5A
DESI2 DEXI DGCR6L DGKH DICER1 DIPK1B DLEC1 DLG5 DNAH10 DNAH11 DNAJC10 DOC2B DPEP1 DPEP2 DPEP3 DPP4 DPP9 DPYSL3 DR1 DRAM1 DRAXIN DSC3 DST DTX4 DUS1L
DUS4L-BCAP29 DVL1 DYRK1B DYRK2 E2F1 EFCAB12 EFCAB14 EFNB2 EGFL8 EHF EI24 EIF2AK4 EIF4E3 EIF4EBP2 ELK4 ELL2 EMB EMID1 EML4 ENC1 ENDOD1 ENTPD1 ENTR1 EPHA6 EPOP
ERBB3 ERCC6L2 EREG ERGIC1 ERN2 ERO1B EXOC5 EXOSC6 EXPH5 EXTL3 F2RL1 FAM107A FAM110C FAM120AOS FAM135A FAM13B FAM168B FAM171A1 FAM171B FAM184A FAM20B FAM227A FAM241A FAM81A FAM89B
FAM8A1 FAR2 FAT1 FBXO45 FBXW2 FBXW5 FBXW7 FCGR2A FEM1C FEZF2 FGD6 FGF13 FGFR4 FGFRL1 FJX1 FKRP FMN2 FNDC10 FNIP2 FOXK2 FOXN3 FRK FRRS1L FRS2 FRYL
FSBP FSCN3 FTH1 FTL FUT1 FUT4 FZD4 FZD5 FZD9 GALNT11 GALNT5 GAN GAREM1 GAREM2 GASK1A GASK1B GATC GCC2 GCN1 GDE1 GFOD1 GK5 GLTP GNA13 GNAI1
GNAQ GNAZ GNPAT GNPTAB GOLGA4 GOLGA6L4 GOLGA6L9 GOLM2 GPR157 GPR176 GPR180 GPR87 GRAMD2B GREM1 GRHL3 GRIN2B GRK3 GRPEL2 GTF2IRD2B GTF3A GUK1 GXYLT2 HAPSTR1 HCN1 HDAC2
HDAC5 HECA HES2 HES6 HES7 HIC2 HIGD1A HINT3 HIPK2 HIPK3 HIRA HLA-DRA HMGA2 HNF1B HOMER1 HPCA HR HS6ST1 HTR7 HYCC2 IBTK ICAM1 ICE1 ICMT ID2
IDS IER3IP1 IFRD2 IFT80 IGFBP7 IGIP IL17D IL17RD IL18BP IL1R1 IL6R IL6ST INAFM2 INAVA INKA2 INMT INO80D INPP5D INSIG1 IPCEF1 IQCE IRAK1 IRGQ IRS1 ISCA1
ITCH ITPRID2 ITPRIPL2 JCAD JMJD8 JMY JOSD1 JUND KANTR KATNAL1 KATNBL1 KCNAB1 KCNC4 KCNH3 KCNH8 KCNK6 KCNMB4 KCNQ2 KCTD19 KCTD20 KDM7A KIAA0232 KIAA0586 KIAA0930 KIAA1191
KIAA1671 KIF1C KIF3B KIF6 KITLG KLF13 KLHDC3 KLHL2 KLHL30 KLHL36 KLHL5 KMT2C KRABD2 KREMEN1 KRT23 KSR2 KTN1 LAIR1 LAMA4 LAMA5 LCAT LCOR LDLRAD2 LEPROT LGR6
LHFPL2 LIF LIME1 LINC02762 LIPG LMBR1 LMTK2 LNPK LNX1 LONRF2 LPAR3 LPAR4 LPGAT1 LPP LRATD2 LRFN4 LRP3 LRRC37A2 LRRC58 LRRC69 LRRC7 LRRC75A LRRCC1 LRRIQ1 LRTOMT
LSM8 LSMEM2 LTAP1 LTB4R2 LUC7L2 LYPLA1 MACC1 MAFG MAL2 MALL MAN1A1 MAN1A2 MAP3K2 MAP3K9 MAPK6 MARCHF1 MARCHF2 MARCKS MARVELD1 MAVS MBNL1 MBOAT2 MBTD1 MBTPS1 MCUR1
MDM2 MDM4 MECP2 MED13 MED13L MEGF9 MEIS3 MEST METRN METRNL METTL9 MEX3D MFAP3L MFHAS1 MFSD12 MGAT4A MGAT4B MGLL MIB1 MICALL1 MIMS1 MINAR1 MINDY2 MIURF MKX
MLEC MLLT6 MLXIP MMD MMP24 MNMIP1 MNS1 MOB3B MOSMO MPHOSPH9 MPP7 MPRIP MPV17L MPZL3 MREG MRGBP MSANTD3 MSANTD3-TMEFF1 MSH3 MSI2 MTDH MTMR12 MTMR7 MTURN MTX3
MUSK MXD3 MXI1 MXRA7 MYBL2 MYCBP2 MYH10 MYO9A MYOM3 NAB1 NACC1 NACC2 NADK NAIP NBEAL1 NBPF10 NBPF11 NBPF12 NBPF14 NBPF19 NBPF26 NBPF8 NCOR1 NCS1 NDC1
NDST1 NDUFS7 NECTIN4 NEK4 NETO2 NF1 NFAT5 NIN NIPA1 NIPAL1 NKAIN3 NKD1 NKX1-2 NOSTRIN NOTCH1 NOTCH2NLC NPIPA2 NPIPB5 NPM2 NPR2 NR1I3 NRAS NRIP1 NSD1 NSD2
NSMF NTAN1 NTRK3 NUAK1 NUDT3 NUDT4 NUDT4B NUGGC NUMB NUS1 OAZ1 OAZ3 OBSCN ODAD2 OGFRL1 OLFM2 ONECUT2 ORAI2 OSBPL10 OSGIN2 PABPC1 PABPC3 PACS2 PAG1 PAGR1
PANK3 PAQR3 PAQR5 PARD6B PARD6G PARP6 PBX1 PCDH7 PCDHGA1 PCGF3 PCGF5 PCNX1 PCNX2 PCNX3 PCNX4 PDE3B PDE8A PDF PDK3 PDZD8 PEAK1 PEDS1-UBE2V1 PELI2 PEX26 PGAP6
PGPEP1 PHACTR1 PHACTR2 PHACTR3 PHC1 PHC2 PHKG1 PHLDA1 PHLDA3 PHYKPL PI4K2A PIEZO1 PIKFYVE PILRB PITPNM1 PKD1 PKP4 PLA2G12A PLCD3 PLCD4 PLCE1 PLCG2 PLCL2 PLCXD2 PLEKHA3
PLEKHA8 PLEKHJ1 PLIN4 PLLP PMFBP1 POC1B-GALNT4 PODXL2 POFUT1 POGK POLR2M POMGNT1 POMK POTEJ PPAN-P2RY11 PPARA PPEF2 PPM1D PPP1R12B PPP1R14B PPP1R15B PPP1R9A PPP1R9B PPP2R2C PPP2R3B PPTC7
PRELID2 PRKAA2 PRKAR2B PRKD3 PRKX PRMT7 PROM1 PRR22 PRRG1 PRRG4 PRSS53 PSD3 PSPN PTAFR PTAR1 PTCD1 PTCHD4 PTEN PTGDR2 PTGFRN PTGS1 PTP4A2 PTPN11 PTPN13 PTPN14
PTPN4 PTPRG PTPRU PURB PXDN QSER1 RAB11FIP2 RAB15 RAB22A RAB31 RAB40B RAB4A RABEP1 RALGDS RAP1GAP2 RAP2A RAP2B RAPGEF1 RASGRP1 RASGRP3 RASSF2 RASSF3 RB1CC1 RBBP8 RBFOX2
RBM15B RBM27 RBM38 RBSN RC3H1 RC3H2 RCN1 REEP1 REEP2 RELL1 RETREG2 REV3L RFLNB RFX5 RGPD6 RGS2 RHOQ RIMS3 RINL RMND5A RMND5B RNF11 RNF130 RNF139 RNF141
RNF144A RNF217 RPL41 RPLP0 RPRD1A RPS2 RPS4Y1 RPS6KA2 RPS6KB2 RPSA RPSA2 RRAGD RRM2B RSKR RSPH9 RTL6 RYBP RYK S1PR3 SACK1A SACK1F SACS SALL4 SAMD11 SAMD3
SAMD4A SAMD5 SAMD8 SAPCD2 SATB1 SBF1 SCAND3 SDR16C5 SELENOP SELENOT SEMA6B SENP2 SESN1 SESN2 SESN3 SETD7 SFT2D2 SGMS2 SGPP2 SH2B3 SH3BP2 SH3TC1 SHANK3 SIPA1L3 SLA2
SLC12A6 SLC16A6 SLC16A7 SLC20A2 SLC24A4 SLC25A10 SLC25A21 SLC25A23 SLC25A33 SLC25A37 SLC25A39 SLC25A43 SLC25A46 SLC29A4 SLC2A4RG SLC30A1 SLC30A9 SLC33A1 SLC35A3 SLC35B4 SLC35D2 SLC35E1 SLC35E2B SLC36A4 SLC38A1
SLC39A1 SLC39A8 SLC39A9 SLC40A1 SLC44A1 SLC46A1 SLC4A5 SLC4A8 SLC51A SLC5A2 SLC60A2 SLC66A2 SLC67A2 SLC71A1 SLC71A2 SLC7A11 SLC9A2 SLC9A7 SLC9D1 SLFN12L SLMAP SLTM SMAD2 SMG1 SMG5
SMIM13 SMURF2 SNN SNTG2 SNX13 SNX18 SNX22 SNX25 SOCS4 SOCS6 SOX15 SPECC1 SPIB SPNS2 SPOPL SPRED1 SPRING1 SPTBN1 SPTBN2 SRD5A1 SRF SRMS SRXN1 SSH1 SSTR2
ST3GAL5 ST6GALNAC6 ST8SIA1 ST8SIA4 STARD10 STARD7 STEAP4 STIMATE STK11 STK35 STON2 STRADB STUM STYX SUCO SULF2 SULT1A1 SYK SYNC SYNE2 SYNJ2BP SYT15B SYT7 SZRD1 TAB3
TACSTD2 TAF4B TAF5L TAOK1 TATDN2 TBC1D1 TBC1D14 TBC1D16 TBL1XR1 TCFL5 TEAD1 TEKTIP1 TERT TET1 TET2 TET3 TEX2 TEX261 TF TFDP1 TGFA TGFBR1 TGFBR2 TGIF2 THAP12
TIAM1 TIGD5 TIMCC TIMM10B TIMP3 TLCD4 TM7SF3 TMEM106C TMEM107 TMEM123 TMEM129 TMEM134 TMEM140 TMEM154 TMEM167A TMEM170A TMEM170B TMEM181 TMEM183A TMEM184B TMEM203 TMEM219 TMEM230 TMEM245 TMEM250
TMEM269 TMEM38A TMEM54 TMEM64 TMOD2 TMTC1 TMTC4 TNFAIP8 TNFRSF10B TNFRSF10C TNFRSF21 TNFRSF25 TNFRSF6B TNNI1 TP53 TP53INP1 TRAF3 TRAF4 TRAF7 TRAK1 TRAK2 TRAM1 TRIB1 TRIM2 TRIM38
TRIM56 TRIM59 TRIM65 TRIO TRNP1 TRPM7 TSKU TSPAN14 TSPAN17 TSPAN2 TTC22 TTC3 TTC7B TTL TTR TUBD1 TUG1 TULP4 TUNAR TVP23A TXK TXNRD1 UBE2D4 UBE2H UBE2Q2
UBE2W UBE3C UBP1 UBXN11 UBXN2B UGCG UHMK1 ULK2 UNC119B UPK3BL1 UROS USF3 USP12 USP34 USP46 USP48 USP49 USP6NL UST VASH2 VCAN VEGFB VEZT VGLL3 VKORC1L1
VMA21 VOPP1 VPS13A VPS54 VSIG10 VTI1B WASF3 WBP1L WDFY1 WDR31 WDR45B WDR74 WIPF1 WSB2 WTIP WWC1 WWC2 XK XPO6 XPOT YES1 YIPF6 YOD1 ZBED1 ZBTB16
ZBTB2 ZBTB20 ZBTB22 ZBTB34 ZBTB37 ZBTB39 ZBTB41 ZBTB44 ZBTB47 ZC3H11A ZCCHC14 ZDHHC11 ZDHHC18 ZDHHC2 ZDHHC20 ZDHHC3 ZDHHC4 ZDHHC7 ZFP30 ZFP41 ZFP91 ZFR2 ZFTA ZMAT3 ZNF133
ZNF221 ZNF234 ZNF25 ZNF263 ZNF275 ZNF28 ZNF286A ZNF320 ZNF350 ZNF354B ZNF358 ZNF367 ZNF37A ZNF382 ZNF395 ZNF426 ZNF440 ZNF493 ZNF500 ZNF502 ZNF529 ZNF532 ZNF546 ZNF550 ZNF556
ZNF559 ZNF566 ZNF577 ZNF587 ZNF615 ZNF621 ZNF638 ZNF641 ZNF652 ZNF664 ZNF704 ZNF75A ZNF774 ZNF780B ZNF793 ZNF8 ZNF846 ZNF850 ZSCAN29
